Gene set: fluvoxamine-3995
Species: Homo sapiens
Database: Harmonizome dataset CMAP Signatures of Differentially Expressed Genes for Small Molecules
Set type: small molecule perturbation
Association: gene-small molecule associations by differential expression of gene following small molecule perturbation
Measurement: gene expression by microarray

Increased expression (96):
NNMT, CYP1A1, PLCL2, ACO2, ZNF75D, SCGB2A2, SOX15, CD4, TRIM66, TLE2, SRCAP, APOLD1, RGS6, HR, ZNF334, SLC24A3, NRG1, FZD9, LOXL2, SPANXC, PHAF1, ARG1, HABP4, RRAD, BTF3P11,
CCL2, DKK3, TJP3, JUND, CCL27, SNCA, GRIA3, LTBP4, PLAC4, KIR2DL3, APPBP2, NPTX1, STRN, CFAP70, HS6ST1, MYCL, SCAND2P, PLXDC1, VIPR2, GDF5, APBA1, HCFC1, CST1, RDH8, HOXA6,
ZNF224, C8A, POU5F1P3, SIX3, MTMR1, TAS2R1, NPPB, IDS, ETV1, IKZF1, IL32, BMP4, HERPUD1, ADRA1D, SOX12, FCGR2A, FGFR4, HBB, PP14571, KCNJ15, DPF3, C1orf54, VSNL1, SV2B, THBD,
KLK7, PART1, LCP2, DDIT3, BGN, HOXD13, ITPR2, TRPC4, PON1, GNAO1, RPL35A, ALDH3B1, LAMB4, SPON1, RUNX1, CLCA2, MYH11, TADA2A, KHK, PPP2R2B, HOXD11

Decreased expression (92):
- ABCA11P (ATP binding cassette subfamily A member 11, pseudogene)
- ACTR8 (actin related protein 8)
- ADGRF1 (adhesion G protein-coupled receptor F1)
- AGO4 (argonaute RISC component 4)
- ARHGAP10 (Rho GTPase activating protein 10)
- ARHGAP24 (Rho GTPase activating protein 24)
- ARID3A (AT-rich interaction domain 3A)
- ASTE1 (asteroid structure-specific endonuclease 1)
- ATAD3A (ATPase family AAA domain containing 3A)
- ATAD5 (ATPase family AAA domain containing 5)
- AXIN1 (axin 1)
- BATF3 (basic leucine zipper ATF-like transcription factor 3)
- BTBD8 (BTB domain containing 8)
- CA9 (carbonic anhydrase 9)
- CLUHP3 (CLUH pseudogene 3)
- CMKLR2 (chemerin chemokine-like receptor 2)
- CPPED1 (calcineurin like phosphoesterase domain containing 1)
- CRYBA2 (crystallin beta A2)
- CTSF (cathepsin F)
- DBF4B (DBF4B-CDC7 kinase regulatory subunit)
- DDN (dendrin)
- DENND4A (DENN domain containing 4A)
- EFNA3 (ephrin A3)
- EN2 (engrailed homeobox 2)
- ENDOG (endonuclease G)
- EPN3 (epsin 3)
- FBXW7 (F-box and WD repeat domain containing 7)
- FURIN (furin, paired basic amino acid cleaving enzyme)
- GHR (growth hormone receptor)
- GNA14 (G protein subunit alpha 14)
- GPRASP3 (G protein-coupled receptor associated sorting protein family member 3)
- GPX2 (glutathione peroxidase 2)
- GTF2I (general transcription factor IIi)
- H1-4 (H1.4 linker histone, cluster member)
- H2AC14 (H2A clustered histone 14)
- HNRNPA3P1 (heterogeneous nuclear ribonucleoprotein A3 pseudogene 1)
- HSPA1L (heat shock protein family A (Hsp70) member 1 like)
- IFT54 (intraflagellar transport 54)
- KDM8 (lysine demethylase 8 (putative))
- KIAA1549L (KIAA1549 like)
- KIRREL1 (kirre like nephrin family adhesion molecule 1)
- LMTK1 (lemur tail kinase 1)
- LOC202181
- LYPD1 (LY6/PLAUR domain containing 1)
- MAGEA6 (MAGE family member A6)
- MAP4K2 (mitogen-activated protein kinase kinase kinase kinase 2)
- MAPK12 (mitogen-activated protein kinase 12)
- MBTPS2 (membrane bound transcription factor peptidase, site 2)
- ME3 (malic enzyme 3)
- MN1 (MN1 proto-oncogene, transcriptional regulator)
- MOCS3 (molybdenum cofactor synthesis 3)
- MTSS2 (MTSS I-BAR domain containing 2)
- NDP (norrin cystine knot growth factor NDP)
- NME5 (NME/NM23 family member 5)
- NPM3 (nucleophosmin/nucleoplasmin 3)
- NXPE3 (neurexophilin and PC-esterase domain family member 3)
- OR2F1 (olfactory receptor family 2 subfamily F member 1)
- OVGP1 (oviductal glycoprotein 1)
- PALMD (palmdelphin)
- PAN2 (poly(A) specific ribonuclease subunit PAN2)
- PAQR6 (progestin and adipoQ receptor family member 6)
- PCOLCE (procollagen C-endopeptidase enhancer)
- PDE8B (phosphodiesterase 8B)
- PLAG1 (PLAG1 zinc finger)
- PLCG2 (phospholipase C gamma 2)
- PLD3 (phospholipase D family member 3)
- PLEKHA6 (pleckstrin homology domain containing A6)
- PRMT7 (protein arginine methyltransferase 7)
- PRR14L (proline rich 14 like)
- PWAR5 (Prader Willi/Angelman region RNA 5)
- RNF125 (ring finger protein 125)
- S100A3 (S100 calcium binding protein A3)
- SAYSD1 (SAYSVFN motif domain containing 1)
- SETD6 (SET domain containing 6, protein lysine methyltransferase)
- SH2D4A (SH2 domain containing 4A)
- STARD3 (StAR related lipid transfer domain containing 3)
- TARS2 (threonyl-tRNA synthetase 2, mitochondrial)
- TGS1 (trimethylguanosine synthase 1)
- THAP10 (THAP domain containing 10)
- TMEM209 (transmembrane protein 209)
- TMEM62 (transmembrane protein 62)
- TRDMT1 (tRNA aspartic acid methyltransferase 1)
- TRIM9 (tripartite motif containing 9)
- TXLNG (taxilin gamma)
- VPS33A (VPS33A core subunit of CORVET and HOPS complexes)
- ZCWPW1 (zinc finger CW-type and PWWP domain containing 1)
- ZNF239 (zinc finger protein 239)
- ZNF268 (zinc finger protein 268)
- ZNF528 (zinc finger protein 528)
- ZNF606 (zinc finger protein 606)
- ZNF85 (zinc finger protein 85)
- ZNHIT2 (zinc finger HIT-type containing 2)
